Organism: Homo sapiens
Source: Harmonizome dataset LINCS L1000 CMAP Chemical Perturbation Consensus Signatures
Set type: small molecule perturbation
Association: gene-small molecule associations by differential expression of gene following small molecule perturbation
Measurement: gene expression by L1000 assay

Increased expression (22):
- VNN1 (vanin 1)
- TTYH1 (tweety family member 1)
- TAF7L (TATA-box binding protein associated factor 7 like)
- MTTP (microsomal triglyceride transfer protein)
- AFP (alpha fetoprotein)
- NPC1L1 (NPC1 like intracellular cholesterol transporter 1)
- IQGAP2 (IQ motif containing GTPase activating protein 2)
- PAX6 (paired box 6)
- APOB (apolipoprotein B)
- SIGLEC7 (sialic acid binding Ig like lectin 7)
- PDE5A (phosphodiesterase 5A)
- PAGE1 (PAGE family member 1)
- NDP (norrin cystine knot growth factor NDP)
- VIPAS39 (VPS33B interacting protein, apical-basolateral polarity regulator, spe-39 homolog)
- VPS72 (vacuolar protein sorting 72 homolog)
- SLC30A10 (solute carrier family 30 member 10)
- TOX (thymocyte selection associated high mobility group box)
- PJA1 (praja ring finger ubiquitin ligase 1)
- SLC7A9 (solute carrier family 7 member 9)
- ALDH6A1 (aldehyde dehydrogenase 6 family member A1)
- TSPAN2 (tetraspanin 2)
- DGAT1 (diacylglycerol O-acyltransferase 1)

Decreased expression (19):
TXNDC9 NFATC3 STARD7 PLPP1 TMEM131 TAOK1 BPIFA1 ERMP1 BICD2 MIS18BP1 PRSS23 CREBBP TRIM38 SOSTDC1 CTF1 THBS4 SEMA4C TSPAN14 REV1

Gene list: BRD-K66848791
